BRD-K44640039
Homo sapiens, Harmonizome dataset LINCS L1000 CMAP Chemical Perturbation Consensus Signatures

Set type: small molecule perturbation
Association: gene-small molecule associations by differential expression of gene following small molecule perturbation
Measurement: gene expression by L1000 assay

Increased expression (28):
- SUV39H1 (SUV39H1 histone lysine methyltransferase)
- TGFBR2 (transforming growth factor beta receptor 2)
- DHDDS (dehydrodolichyl diphosphate synthase subunit)
- VPREB3 (V-set pre-B cell surrogate light chain 3)
- IL4R (interleukin 4 receptor)
- B4GALT1 (beta-1,4-galactosyltransferase 1)
- RDH5 (retinol dehydrogenase 5)
- LEP (leptin)
- SOX2 (SRY-box transcription factor 2)
- GK3 (glycerol kinase 3)
- WFS1 (wolframin ER transmembrane glycoprotein)
- MTF2 (metal response element binding transcription factor 2)
- HK2 (hexokinase 2)
- FOS (Fos proto-oncogene, AP-1 transcription factor subunit)
- PDCD1LG2 (programmed cell death 1 ligand 2)
- RNASEL (ribonuclease L)
- TOGARAM1 (TOG array regulator of axonemal microtubules 1)
- ETV1 (ETS variant transcription factor 1)
- TCL1A (TCL1 family AKT coactivator A)
- FBN1 (fibrillin 1)
- KRCC1 (lysine rich coiled-coil 1)
- NOTCH1 (notch receptor 1)
- PCDHGA10 (protocadherin gamma subfamily A, 10)
- ZNF140 (zinc finger protein 140)
- LYRM1 (LYR motif containing 1)
- TNFRSF10D (TNF receptor superfamily member 10d)
- SH3YL1 (SH3 and SYLF domain containing 1)
- NUPR1 (nuclear protein 1, transcriptional regulator)

Decreased expression (15):
- NUP85 (nucleoporin 85)
- CBR3 (carbonyl reductase 3)
- JPT1 (Jupiter microtubule associated homolog 1)
- NAMPT (nicotinamide phosphoribosyltransferase)
- CCL25 (C-C motif chemokine ligand 25)
- TNNT1 (troponin T1, slow skeletal type)
- ZFPM2 (zinc finger protein, FOG family member 2)
- NEIL3 (nei like DNA glycosylase 3)
- USP3 (ubiquitin specific peptidase 3)
- EVPL (envoplakin)
- MYT1 (myelin transcription factor 1)
- KCNS3 (potassium voltage-gated channel modifier subfamily S member 3)
- TEAD3 (TEA domain transcription factor 3)
- DTNA (dystrobrevin alpha)
- APLNR (apelin receptor)
